Gene set: BRD-A22032524_-666_MCF7_6.0_h_10.0_um
Species: Homo sapiens
Database: Harmonizome dataset LINCS L1000 CMAP Signatures of Differentially Expressed Genes for Small Molecules
Set type: small molecule perturbation
Association: gene-small molecule associations by differential expression of gene following small molecule perturbation
Measurement: gene expression by L1000 assay

Increased expression (12):
AZGP1 1060P11.3 HBP1 H2AC6 COL11A1 MDFIC IGFBP5 SPON1 CD24 GAGE3 IL1R1 TRIB3

Decreased expression (5):
HSPA1A, LMO2, NIP7, RPS4Y1, TUBB2A
